# BCL6

Organism: Homo sapiens
Source: Harmonizome dataset LINCS L1000 CMAP CRISPR Knockout Consensus Signatures
Set type: gene perturbation
Association: gene-gene associations by differential expression of gene A following perturbation of gene B
Measurement: gene expression by L1000 assay

B-cell CLL/lymphoma 6. The protein encoded by this gene is a zinc finger transcription factor and contains an N-terminal POZ domain. This protein acts as a sequence-specific repressor of transcription, and has been shown to modulate the transcription of START-dependent IL-4 responses of B cells. This protein can interact with a variety of POZ-containing proteins that function as transcription corepressors. This gene is found to be frequently translocated and hypermutated in diffuse large-cell lymphoma (DLCL), and may be involved in the pathogenesis of DLCL. Alternatively spliced transcript variants encoding different protein isoforms have been found for this gene. [provided by RefSeq, Sep 2008] (NCBI Entrez Gene Database, 604)

Increased expression (249):
SPRED2, KRT14, KRT15, DLK1, HSPB1, KLK10, QPCT, SIRT3, TM4SF1, EMP1, SERPINB2, HSPA1A, CEMIP, KRT5, MALL, TCTA, LCN2, SPRR3, CCL20, AREG, CAPG, PDZK1IP1, TP53I3, BHLHE41, IKBKE,
IFI27, LSM5, FOLR1, COL6A3, SPRR2B, SPRR1B, RCAN1, TACSTD2, RHCG, ID4, ARID4A, LGALS3BP, KLK5, KCNJ16, TRAF3IP2, SPINT2, PI3, SCGB2A1, AQP3, ELF3, SLC6A14, CA12, LY96, SERPINB1, MARCKSL1,
KRT6B, SLC18A1, WFDC2, PHLDA1, LY6D, P4HA2, CSTA, CYBA, KRT6A, TNFAIP3, BIK, CCN2, CHAC1, KLK11, STC2, ALCAM, MAL, FABP7, ATP5F1E, ASCL1, SPRR1A, LAMC2, SMAGP, CDKN1A, ZMAT3,
PEG3, PKP1, ETHE1, SFN, CLEC11A, CTSZ, UBE2L6, MAFF, FIS1, TRIM29, XIC, PITPNC1, GSTP1, TRIB2, XBP1, KLK7, LEF1, PFDN4, ARPC3, MMP1, C1S, DSG3, INAVA, CDH1, RPL36,
LBH, SLC67A1, PPP1R15A, SPINK5, ECM1, MTIF2, NUPR1, STEAP1, UQCRB, SERPINB5, FXYD3, DDX11, BEX4, H2BC5, SCEL, H2AC6, ZBED2, DMAC2L, DNAJB1, INPP4B, RIPOR2, RPS27L, NT5E, OXTR, APOLD1,
MMP7, CDH2, POU2AF1, MAMLD1, MRPL23, CD200, MMP3, SWAP70, SRC, ATP6V0E1, TGFA, THBS2, HOXC6, AOC1, TAOK3, IL6R, DARS1, RNASET2, FXYD2, BBOX1, RPS17, COX7A1, CLDN7, SELL, ITM2C,
TRIM44, EPS8, BEX1, MME, SLC16A4, PKIG, HSD17B12, GM2A, ACP5, TPD52L1, FAM171A1, TIPARP, MAST4, CHI3L2, EMX2, CSTB, SOX10, SAMD9, TNIP1, ISG20, RABAC1, EGR3, ASNS, GALNT6, SERPINB7,
NDUFB1, CLIC5, HSPB8, TTC17, NFU1, S100A10, SPINT1, PLEKHA5, S100P, SH3YL1, SMAD2, COXFA4L2, DOK5, ICAM1, PLAUR, DYNLL1, GMPR, ICAM2, STK24, NPC2, ALOX15B, KRT19, CRYAB, ADM, ADGRE5,
SLC7A11, CD79A, OCRL, TYRP1, SPRY2, CRYBG1, WEE1, SORBS2, SERPINA3, BTK, RAB25, COCH, GAB2, DEFB1, GREB1, RNF170, RAC2, BAMBI, ABHD4, HMGCS1, HIVEP2, DAAM1, ANXA1, IPO13, NOTCH3,
ATP5PD, NSG1, B3GNT2, KRT16, GRN, ACTA2, PTN, SERPINA5, PMEPA1, ATF3, RGS10, SLC1A4, GLRX, CAPN3, FOSB, FKBP9, TXLNA, AK1, SINHCAF, SERPINA1, MAP2K3, ITPKC, KLK8, YPEL5

Decreased expression (249):
BMP4, S100A8, DNAJA3, CLU, TDO2, FABP4, ACKR3, CA2, CXCL14, RNPS1, PROM1, TMSB15A, PRDX2, CD36, CXCR4, TIMM22, CLGN, NBPF10, COL4A5, TOX3, BCHE, RTN1, NVL, PLA2G2A, KIF20A,
FASN, CCR2, CAMKK2, TWIST1, TCIM, GNA11, HMGN5, EIF4G1, PTGER4, LIMCH1, FGL2, CAV1, FEN1, TPD52, CHN1, PDPK1, CDC20, CSRP3, BPHL, SAP30, MTHFD1, UAP1, CCR1, LCP1, CD14,
IL10RA, SNCA, SLC6A8, RPA3, ACTG2, RXRA, PCK1, PPP3CA, MNDA, CD40, BNIP3, HS2ST1, MEX3D, APMAP, MCM2, ABCA8, FCGR2B, RTL8C, TSPAN12, SLC39A14, F13A1, SLC20A1, CHN2, CCL8, QKI,
TUBG1, S100A9, ARNT2, SYNM, PRC1, UBR7, FAM13A, PTCH1, CALD1, TMEM158, NXN, PDGFRL, GPR37, UGT2B15, PRKACB, ADH1C, RRM2, POGLUT2, FOXF1, MPDZ, GCLC, MARCO, NQO2, IMPA2, NFATC3,
FGFR2, CADPS2, HELLS, ADH1B, TGFB1, GAS1, HNRNPD, GOLM1, HK1, PFKM, MCM6, C6, CPS1, GUCY1A1, RPS6KA5, VPS72, CRIP2, QDPR, CYP2C8, SLC25A15, TMEM47, SORBS1, RUNX3, AGPAT5, CCL5,
MAN1C1, NUP85, ELOVL5, DEGS1, MCM3, CSF2RB, PDE3B, FUT9, MBL2, ADIPOQ, ADO, RAD23B, SDHA, HOXA5, PAX6, DEK, FSD1, CYP1B1, NMU, UBE2I, TNFRSF21, GLUL, SIKE1, NUDT9, SRRM2,
G6PD, ASPN, COLEC12, CAV2, LYZ, CCDC47, MTTP, DKC1, GLO1, DNAAF5, CCL2, REEP1, APOF, CROCCP2, SDC2, METRN, SHC1, RBPJ, SLC38A1, SHMT1, CYP3A4, TMEM106C, MAP7, CYP39A1, HMG20B,
KLRB1, USP10, SLBP, CCDC86, STK10, ARPP19, AKR7A2, PTPRZ1, HOXB6, NPTX1, MS4A6A, NUP54, CITED2, PAICS, ROR2, PRKAR2B, NEUROD1, CKAP4, ALDH1B1, DSE, CHRDL1, C9, U2AF1, GINS1, NAA15,
GFAP, GPM6A, PKIA, H2AX, LAMA4, CNR1, SDF4, ABHD17A, HILPDA, ANXA10, ORC1, POMZP3, GJA1, GINS2, MICAL2, IKZF1, HMGB3, PRRC1, WSB1, CD320, TMPRSS4, HHEX, DPYD, PLCB3, TXNIP,
PRPF19, CP, CERS2, PAFAH1B1, PRPS1, ABCA2, PRPF4, NLGN4X, FZD2, NDUFS1, SPARCL1, PTGIS, TMC5, CFHR4, KLHL23, USPL1, FBP1, EIF2AK2, MECOM, PIP, WASL, PIK3R1, MT3, PHGDH

Link: https://ncbi.nlm.nih.gov/gene/604
